Silenced gene: GMIP
Species: Homo sapiens
Database: CM4AI KOLF21J CRISPRi Gene Perturbation Atlas, Harmonizome

Up-regulated genes (241):
OOSP1, LHFPL7, ASAH2, C1QTNF7, OLIG1, LCNL1, SPNS3, GARIN1A, LRRC38, GP1BA, PRICKLE4, MINAR1, SCNN1G, SLC3A1, UTS2B, MYH6, C18orf54, MPPED1, TMEM235, FAM237B, TMT1B, SLC22A10, SRARP, FNDC8, BTBD9,
WFDC5, GJA10, CD1C, DNAH8, SACK1A, F13B, GLYAT, CCNB3, LRP1B, MIOX, WFDC1, SLC28A2, TUT7, TBL3, NXF2, GYPE, CRHBP, DYNLT4, ADCY10, GPR33, PRDX4, VDAC1, FGF1, GLOD5, ZNF839,
MYPN, PLEKHG7, CFAP47, POSTN, APOL3, TBC1D10C, TCOF1, ZNF541, CFHR4, PTGES2, PRR15L, ACE2, BRICD5, THUMPD1, FZD1, CEP250, ASTE1, H3C14, CIITA, KRT7, SMLR1, H3-5, CDHR5, C10orf90, CEACAM16,
FRMPD2, DYNC1I2, UQCC5, NHLH1, PDCL2, KY, KBTBD8, TMEM150B, MARCHF1, CFB, ASIC3, HKDC1, HCRT, MISP, P2RY13, FAM229A, KRTAP5-11, SECTM1, MTURN, MPIG6B, SMIM17, PITPNM2, ARF1, CAMK2B, CKAP5,
H3C3, C22orf31, PRDM7, LST1, TMPRSS7, SLC30A4, S100Z, RASGRP3, ACOX2, LTB, SYCP2L, TACR2, CYTH1, TPGS1, IZUMO3, SCGB1A1, LLPH, LILRB3, GMFG, ZNF596, UNC5D, COL11A2, EIF2B2, VAV1, KHDC3L,
CNTFR, ZNF207, CNGB1, LGALS12, ADH1A, ARSF, PLP1, OR2A1, LTC4S, CMKLR1, NTRK2, MARVELD3, CYP26B1, VIT, GRIPAP1, ANXA8, BAHCC1, ASCC1, NLRP8, VWA7, SCGN, MT1M, COP1, NLRP1, RASSF6,
EPHA10, TRPV6, R3HDML, NCAPG, NR1H3, MINDY4B, CYP4A22, AVIL, GTF2H2, ERFL, HMGCS2, CHI3L1, FAP, NOTCH2NLB, IQCJ, MROH2B, TMEM176B, SMIM31, C7, LY86, SSC5D, C1orf174, RGS11, AAK1, LOC124900192,
ANKRD2, REP15, TDRD10, KISS1, TRIM55, ZNF487, METAP1, GBX2, MDFIC2, EVPL, CFAP276, KCNK3, NUTM2F, OC90, APOBEC3H, CSF3R, KCNA7, CHCT1, GSG1, POLR2J, PRELP, AKAIN1, C12orf43, SPATA31H1, OR52N5,
FAM110D, SGCG, TAFA3, SESN2, FAM216B, ACP3, CLEC18B, SLC35G5, PENK, RIMS4, PODNL1, FAM180B, PLOD3, CGB7, ADGRD1, UGT2B4, ZIC4, TFEC, ZBTB26, PDE1B, IBSP, COXFA4L3, AOC3, EXTL3, NMRAL1,
OPTC, CACNA1F, SPINK4, LRRC25, CLEC6A, TUBB8, CFAP206, NDUFV3, OR56A4, H2AZ2, SCAMP5, CHRM4, RNASE9, SEL1L2, MEPE, POU3F2
